# CPC020 A549 6H-BRD-K58306044-10.0

Organism: Homo sapiens
Source: Enrichr library LINCS L1000 Chem Pert
Set type: genes differentially expressed after treatment with a drug or compound
Resource: https://clue.io/

Up-regulated or higher (82):
AAK1, ABI2, ACAA2, ADCY2, ADCYAP1, ADGRB1, ADRA2B, AGAP2, ALDOB, AMDHD2, AMPD1, AMPD2, ARHGAP28, ARHGAP35, ATP2B1, ATP6V0E1, ATXN10, B4GALT7, BAG3, BAHCC1, C1QB, C5, CCR9, CD8B, CERS4,
CHCHD7, COPZ1, COPZ2, CPS1-IT1, CXCR5, CYB5R1, DHRS2, DNTTIP2, DOCK2, EN1, GNG5, GPR65, HDGFL3, IL15, INPP5B, JPT2, LHCGR, MNAT1, NABP1, NEU2, P4HTM, PLP1, PLS3, PLSCR2, PLSCR4,
PLTP, PLVAP, PLXDC1, PLXNB1, PODXL, POLR3F, PPP1R14B, RFX1, RNASEH2A, RUVBL1, SCRN1, SERPINB3, SGF29, SLC29A1, SLC30A10, SLC35E2A, SLC38A6, SNAPC3, SQLE, SRGN, SRPK3, STX1A, TANC2, TBC1D1, TM9SF3,
TRIM13, USP6NL, XBP1, XPNPEP1, ZNF821, ZNF83, ZWINT

Down-regulated or lower (52):
- MFNG (MFNG O-fucosylpeptide 3-beta-N-acetylglucosaminyltransferase)
- PPWD1 (peptidylprolyl isomerase domain and WD repeat containing 1)
- VIPAS39 (VPS33B interacting protein, apical-basolateral polarity regulator, spe-39 homolog)
- YME1L1 (YME1 like 1 ATPase)
- FEZ2 (fasciculation and elongation protein zeta 2)
- HESX1 (HESX homeobox 1)
- ADRA1A (adrenoceptor alpha 1A)
- HCG4B (HLA complex group 4B)
- NTRK2 (neurotrophic receptor tyrosine kinase 2)
- IGF2BP2 (insulin like growth factor 2 mRNA binding protein 2)
- RPS6KA1 (ribosomal protein S6 kinase A1)
- APOA1 (apolipoprotein A1)
- HADH (hydroxyacyl-CoA dehydrogenase)
- CTRB2 (chymotrypsinogen B2)
- TLCD3A (TLC domain containing 3A)
- PPP1R17 (protein phosphatase 1 regulatory subunit 17)
- ACTL7A (actin like 7A)
- ABHD6 (abhydrolase domain containing 6, acylglycerol lipase)
- ABHD2 (abhydrolase domain containing 2, acylglycerol lipase)
- DNAH6 (dynein axonemal heavy chain 6)
- CALY (calcyon neuron specific vesicular protein)
- AQP4 (aquaporin 4)
- CAPN1 (calpain 1)
- GFPT1 (glutamine--fructose-6-phosphate transaminase 1)
- BCKDHB (branched chain keto acid dehydrogenase E1 subunit beta)
- ZNF132 (zinc finger protein 132)
- ASAH1 (N-acylsphingosine amidohydrolase 1)
- PROS1 (protein S)
- FAM234B (family with sequence similarity 234 member B)
- CHPF2 (chondroitin polymerizing factor 2)
- CNOT4 (CCR4-NOT transcription complex subunit 4)
- BLMH (bleomycin hydrolase)
- IGF1R (insulin like growth factor 1 receptor)
- DNAJC15 (DnaJ heat shock protein family (Hsp40) member C15)
- IL16 (interleukin 16)
- ADK (adenosine kinase)
- FGFR4 (fibroblast growth factor receptor 4)
- TBC1D31 (TBC1 domain family member 31)
- ELOVL6 (ELOVL fatty acid elongase 6)
- ATXN7L1 (ataxin 7 like 1)
- TJP1 (tight junction protein 1)
- CAMK2B (calcium/calmodulin dependent protein kinase II beta)
- ERBIN (erbb2 interacting protein)
- RASGRF1 (Ras protein specific guanine nucleotide releasing factor 1)
- BLOC1S1 (biogenesis of lysosomal organelles complex 1 subunit 1)
- SMC3 (structural maintenance of chromosomes 3)
- CLEC4M (C-type lectin domain family 4 member M)
- ITGB6 (integrin subunit beta 6)
- CDC45 (cell division cycle 45)
- ITGB5 (integrin subunit beta 5)
- MELK (maternal embryonic leucine zipper kinase)
- OSM (oncostatin M)
